Organism: Homo sapiens
Source: Harmonizome dataset LINCS L1000 CMAP CRISPR Knockout Consensus Signatures
Set type: gene perturbation
Association: gene-gene associations by differential expression of gene A following perturbation of gene B
Measurement: gene expression by L1000 assay

Increased expression (250):
SSBP2, SMC1A, PEG10, BASP1, XIC, MMP1, SCG5, PCP4, RNF167, RRS1, TFPI2, RAD23B, NEAT1, CXCL12, COL6A3, LCN2, GNAS, SYNE1, G0S2, SFRP1, CRISP3, AGR2, PDGFRA, ENC1, DGKZ,
RHOBTB3, DPYSL2, HTRA1, PSD3, EFHD2, PRUNE2, LGR5, KCTD12, CHD7, CXCL1, GOLGA8A, TNC, PLK2, CYP1B1, DACH1, ACAT2, SGCE, PDZRN3, ATP2A2, LAMB1, CAMP, SCD, COL9A3, SERPINA1, GATAD2A,
MAF, PEG3, HIRA, LEF1, COL16A1, ATP8B1, TOB1, DLK1, MYBL1, KCND3, SOBP, MICAL1, AUTS2, SNAI2, LTF, THBS4, NID2, PTK2B, ABAT, PDE10A, DDAH1, HERC2, PKM, S100P, NBPF10,
STC1, ABCA2, PHLDA1, CYFIP2, NR2F1, SOX9, PIK3R1, IGLL1, AMOTL2, ABHD2, BAHCC1, AZU1, NPIPA1, NELL1, COL6A1, PDIA3, DMXL2, CBX5, NCALD, PPM1H, UPF3A, KRT7, SIDT2, NCOA1, WDR7,
LSS, RTN3, LONP2, IPO13, FAM120A, ANXA6, KAZN, MMP7, SERPINE2, HNRNPM, RGS4, PKD1P1, PTGER2, SPRY2, MKNK2, SUN2, ZIC1, VPS13C, LIPG, PDZD8, G6PD, PITX3, MAGED1, FLNA, TSPAN5,
TPCN1, ABCC5, HNRNPA2B1, FN1, CYTH1, TSPO, DNMT1, GPSM2, CDC25B, ZNF160, CPSF1, PDPK1, SQLE, SLC75A1, CNTN1, RTN4, SRRM2, CA12, AQP3, SMARCA2, SMAD7, ZFP36L1, ATP13A3, MAZ, STXBP2,
FZD2, EIF1AX, WLS, FBXW12, TNIK, PRKAR1A, RRAGD, ZNF91, UBA1, FST, STC2, DDX3X, OLFM4, NOTCH2NLA, KANK2, CD79A, MB, PHF1, PTPRCAP, ANK2, CCDC47, PTPRD, MAP1B, ANP32B, SORL1,
DEGS1, VAV3, NOTCH1, CUEDC1, ZSWIM8, ARHGEF9, TEX10, PBX3, STK38, GAREM1, SYNE2, CAPN6, NAV2, HAS2, KPNA2, REPIN1, VPS13B, CLEC11A, TUBB4B, EYA1, SLC5A6, SLC7A1, PRSS3, PTCH1, STUB1,
EIF4G3, SLC38A1, PTP4A2, HNRNPA0, IGFBP5, TBL1X, SRPX, ATP2A3, NPEPL1, CACNA2D2, TSPYL4, SETD6, SUGP2, GADD45A, H2AX, TBC1D4, LRFN4, PRR11, CCNI, S100A11, LIMCH1, MPRIP, FUS, AGAP1, FBN2,
CTPS1, TPBG, HGF, LPAR2, NOAZFP, HNRNPD, JAK1, ZBTB38, IRS2, CLU, ELAPOR1, AGO3, ARHGAP29, OAT, PNMA2, AREG, TAF15, MINK1, PCDH9, DOCK10, PAN2, ARMCX1, CLDN3, HAUS2, PRPF8

Decreased expression (250):
EIF1AY, GAPDH, KDM5D, TNFSF10, RPS4Y1, HBB, IFI27, HPGD, AIM2, CXCL10, CASP10, FZD5, AQP1, DNAJA3, RSAD2, CXCL11, ISG20, DDX3Y, CD40, CA2, IFIT1, ATG5, ANOS1, GSTO1, TXNDC9,
ISG15, LY96, VAMP5, HNMT, HOPX, SELENOW, SPON1, IFIT3, TMEM176B, SELENOP, PTPRZ1, PSMC3, RTP4, RARRES2, MX2, CLEC2B, RAB38, SLC16A1, LPAR6, SPRR1B, SNX10, VCAM1, SERPINB9, COL11A1, CASP1,
USP9Y, FZD6, CD93, DEPP1, SLAMF7, IL15, MX1, LY6D, ABCG2, CARMIL1, MYO1C, TMEM14B, ADAM28, CLCA4, EAF2, LGALS13, RGCC, IER2, SLC6A8, C1QA, PSMA6, APOC2, RBX1, VSNL1, ZNHIT3,
ANKS1B, NQO2, STIMATE, ENPP2, KRT1, H2AC6, CYP3A5, HERC5, LSM1, CFH, OAS2, RGS10, SAR1B, CTSS, HPGDS, RPS5, IFI44L, ZNF277, VPS72, DUSP11, HOXB7, GYPC, LYRM4, SLC30A1, MT1M,
TANK, CLDND1, CCK, SCGB1A1, PSMD10, OASL, PAK1, CD53, PON3, TFPI, HEBP2, CXCL14, COMMD10, IL1R2, KLK10, NUP37, P2RY14, MRPS18A, SLC35A5, ACTB, TRIM21, HLA-DOB, TFEC, GIMAP4, NIT1,
RHOH, TSPAN13, ORC1, CHMP5, ORC4, APOC1, IFI35, MOXD1, TMEM126B, BTG3, VSIG4, ADPRM, IFITM1, COMMD8, IFIH1, CASP8, GLO1, DYNLT1, LY86, RLN1, CD48, RHOA, CCNC, P2RX4, CSTB,
SRC, NUDT2, SHC1, ARNT2, PCK1, RSL24D1, CD55, MED6, NDUFB5, PFDN5, CIAO1, LST1, FMO5, PTH2R, PSMA1, IDO1, FIS1, OPTN, GIMAP6, MZT2A, CD163, SERPINB3, CD69, STX7, SCEL,
CREM, MALL, MT1E, CAPG, POLDIP2, CYP11B1, FASTKD2, DHRS3, TTTY15, GLUD2, IFI16, SSR4, C11orf58, RBM47, RPL29, RIGI, RBM3, PDHX, MT1G, TRAPPC2L, GIMAP5, CAMK1, IFI44, TAL1, F2RL1,
PDCD10, CCL8, DFFA, MAP3K7CL, CKS1B, ZNF552, LINC00623, IFIT2, GABARAPL2, ZDHHC4, PLA2G2A, UBB, PEX19, CD86, C1QB, ENTPD1, FLOT1, PRSS16, HS1BP3, CD34, KCNMB4, IL18, SPRR1A, MRPL19, TREM2,
VAMP8, SERPINF1, SUMO3, ST6GALNAC5, YIPF5, TMEM140, ATP6V1D, CCR2, PADI3, CALCRL, PPCDC, RNASE6, EGLN3, TM4SF4, NDUFB3, RPP40, MOCOS, GPR65, IFNGR1, CD1B, UBE2B, USP18, KLF3, SP110, AMPH

Set: IL26
interleukin 26. This gene was identified by its overexpression specifically in herpesvirus samimiri-transformed T cells. The encoded protein is a member of the IL10 family of cytokines. It is a secreted protein and may function as a homodimer. This protein is thought to contribute to the transformed phenotype of T cells after infection by herpesvirus samimiri. [provided by RefSeq, Jul 2008] (NCBI Entrez Gene Database, 55801)
Link: https://ncbi.nlm.nih.gov/gene/55801
